morphine 5288826 mouse GSE7762 sample 3487
Mus musculus, Enrichr library Drug Perturbations from GEO

Study: GSE7762
Set type: genes differentially expressed after treatment with a drug or compound
Resource: http://www.ncbi.nlm.nih.gov/geo/

Up-regulated or higher (304):
C77683, Rnf145, Rpl4, Mt1, Bex1, Stk32c, Klhl2, Rhob, Adipor2, Camk2a, Nrsn1, Hspa8, Dapk1, Camk1g, Arrdc3, Rpl7, Zfp575, Vamp2, Tfeb, Grip2, Slc50a1, Slc25a4, Calb2, Gata1, Tcl1b3,
Gpt2, Plin4, Tsc22d3, Gm12191, LOC100504952, Rcan2, Spns2, Xdh, Ppp1cc, Eif5a, Apoe, Lce1i, Rpl21, Mocos, Rplp1, Pfdn6, U90926, Rps21, Tuba1a, Trp53inp1, GM19558, Chd3, B3glct, Gapdh, Cracdl,
Gm4076, Tff1, BC094435, Atosa, Pdk4, Gpm6a, Prickle2, Rpl31-ps12, Krt78, 1700024P12Rik, Nt5dc3, Klf11, Vapb, Dner, Baalc, Klf9, Rpl13a, Gnmt, 1200016E24RIK, Gjb6, Mboat2, Mfsd2a, Mdh1, Rftn1, Eno2,
Rpl23a, Slc17a7, Calm1, Nptx1, Fkbp5, Sparcl1, 2610319H10Rik, Cfap36, Syne1, Lce3b, Wfs1, Nptn, Rin2, Psap, Rps7, Micu2, Naca, Itm2c, Sult1a1, Atp6v0e, 3000002C10Rik, Calm2, Gpr83, Glul, Gm10997,
Arc, Rpl3, Rpl14-ps1, Snhg11, Rab5c, Phactr3, Mterf2, Tsc22d1, 3930401B19Rik, GM19974, Smim3, LHFP, Ly6a, Ddx5, Ndrg3, Trank1, Fkbp1a, Rian, Actb, STXBP3A, Snx1, Rps15a, Wipf3, Brinp2, Ifi47,
Apod, Wfikkn1, C1ql1, Csdc2, Pkm, Lrrc19, Higd1c, Ddx17, Fam107a, Slc22a16, Sf3b1, Hnrnpk, Abr, Snap25, Farp1, Rpl26, 9430029E18Rik, Chst10, Cnbp, Ndrg2, Rpl37rt, Ifnlr1, Rps27a, Cdkn1a, Tmem231,
Sgk3, Dhx15, Srsf5, Rpl10, Plat, Ero1a, Tmt1a2, AU015791, Eif4a2, Gria2, Cox7a2, Oxt, Ctrb1, Cox6c, Olfm1, Sgk1, G730007D18Rik, Glrb, Ppp2r5b, Hpca, Rps28, Plp1, Acap3, Rpl11, Txnip,
Rhou, Rpl39, Plekhf1, Lypd4, E2f4, Rpl17-ps10, Crym, Nfkbia, Sf3b4, Adam21, Itgb7, Stx16, Man1a2, Ndfip1, Lrrc58, Mapk15, Lamp5, Casp14, D430019H16Rik, Fzd2, Insyn1, Rps24, Rps15, Tspoap1, Kcna5,
Eif1, Slc2a1, Cplx1, Ppp1cb, LOC630855, Rraga, Ddit4, Rpl39-ps1, Pdzd2, Serinc1, Ptgds, Rsrp1, Cck, Clk1, Gm5805, LOC100503721, Macroh2a2, Spp1, Rps8, Mt2, Azin1, Tac1, Hnrnph1, Slc30a3, Rpl22l1,
Gm19439, Atp1a1, Nr4a1, Rapgef2, Hrh3, AW047730, Garin1b, Rps20, Rps29, Ly6c1, Rpl31-ps17, Eef1a1, Slc6a1, Ppp3r1, Errfi1, Lmbr1l, Edar, 2810487C13Rik, Gpsm1, Rpl34, Cyp4f15, Htra1, Eci1, Sebox, Tusc2,
Skp1, Rpl7a, Rpl14, Rgcc, Atoh8, Rasal1, 1700016D18Rik, Gm10335, Rpl32, Cpe, Scg2, Ppp1r2, Dhx34, Rps2, Tspan7, Etnppl, Sesn1, Meg3, Wdfy2, Zbtb16, Col6a1, 1200007C13Rik, Tmem38b, Gm6788, 6720427H10Rik,
Acap2, C430002N11Rik, Retn, Hspa1b, Mat2a, Rpl17, Rps11, Selenop, Slc25a33, Ccdc92, Gad1, GM19420, Rps5, 1700052M09Rik, Morf4l2, H2az1, 2310047D07Rik, C030023E24Rik, Morf4l1-ps1, Atp6v0c, Gm8225, 9530057J20Rik, Klf15, Mdh2, Slx4,
Mxd4, Gm10268, Pnpla2, Aplp2

Down-regulated or lower (296):
2310022B05Rik, Aatk, Acaa1a, Actg1, AI593442, Akr1a1, Ankrd63, Anp32b, Apba2, Arhgap33, Arln, Aspa, Asphd2, Atp1b3, Atp2b1, Atp5f1e, B830032F12, Baiap3, Bcas1, Bcl11b, Brsk1, Bsg, C030011L09Rik, Ca2, Cacna2d3,
Cacng4, Cbx6, Ccdc14, Ccdc142, Ccl27al, Ccl27b, Ccp110, Cd9, Cdh11, Cdk2ap1, Cerox1, Chst1, Cldn11, Cldn5, Crocc, Cryab, Cspg5, Ctps1, Ctxn1, Cxxc5, Cyp46a1, Dad1, Dbp, Dclk3, Dgki,
Dlg3, Dap3, Dnajb2, Drd2, Dsel, Dusp14, Dusp26, Eef1a2, Eeig1, Eeig2, Efnb3, Egr1, Emc2, Enc1, Enpp2, Hlf, Erdr1x, Ermn, Fa2h, Fasn, Fkbp8, Fnbp1l, Fnta, Foxg1, Foxp1,
Gab1, Gabrd, Gatm, Gcsh, Glrx5, Gm16374, Gm6756, Gm9648, Gmpr, Gng3, Golga7, Gpr155, Gpr37, Gpr37l1, Gpr6, Gripap1, Grm3, Gsn, H2ac18, H2ac23, H2bc13, Hba-a1, Hbb-b1, Hexb, Hey1,
Higd2a, Hmgcs1, Hnrnpu, Hras, Id4, Ier3ip1, Igsf8, Inf2, Itm2a, Itpka, Josd2, Kcnj10, Kctd17, Krt10, Lamtor1, Ldha, Lmo2, LOC100504949, Lonrf1, Lsamp, Lxn, Ly86, Lynx1, Fez1, Mal,
Malat1, Man1a, Map7d1, Mcam, Mfge8, Micall1, Mid1ip1, Mien1, Mn1, Mog, Mppe1, Mag, Mtch1, Myo18a, Ncan, Ndn, Ndufa6, Ndufb7, Ndufv3, Neat1, Necab2, Nefm, Neto1, Nexn, Ngef,
Nicol1, Nme2, Noazfp, Cnp, Nrbp2, Nrep, Nrgn, Ntan1, Ntsr2, Nudt11, Nudt18, Nudt3, Oat, Omg, Opalin, Osbpl8, P2ry12, Pacsin1, Paip2, Pantr1, Papss1, Pde1b, Pde2a, Pdlim2, Pdxp,
Pfn1, Pgap4, Phldb1, Phlpp1, Phpt1, Phyhipl, Pisd-ps3, Plcl2, Plekhb1, Plekhh1, Pllp, Plpp3, Plppr4, Pltp, Pnma2, Polr2l, Pou3f1, Ppp1r14a, Ppp1r16b, Ppp1r9a, Prdx1, Prmt8, Prom1, Prr18, Psma4,
Psmd14, Ptma, Ptpre, Qdpr, Rab15, Rarb, Rasgef1b, Rasl10b, Rgs10, Rgs2, Rgs20, Rgs4, Rgs7bp, Rgs9, Rnd2, Rnf208, Rpl28, Rpl6, Rplp2, Rpn1, Rtn1, Rxrg, S100a16, Scg3, Scn4b,
Septin4, Septin5, Sgpp2, Sh3bgrl3, Sh3gl3, Shisa4, Shtn1, Sirt2, Slc16a1, Slc22a17, Slc22a23, Slc35d3, Slco1a4, Slco1c1, Slitrk5, Smap2, Smarcd3, Smdt1, Smim13, Smpdl3a, Snhg8, Snrpa, Snx25, Snx3, Sox2,
Sox2ot, Spcs3, Sqle, Srm, St8sia3, Stmn4, Syndig1l, Syt11, Sytl2, Tbcb, Tcp1, Tesc, Thy1, Timm13, Tkt, Tle4, Tmbim1, Tmem151a, Tmem205, Tmem278, Tmem63a, Tmem98, Tomm6, Tppp, Tprg1l,
Tpst1, Trf, Tst, Ttr, Tubb4a, Tyro3, Ubb-ps, Ufc1, Ugt8a, Uqcr11, Uqcrb, Uqcrc2, Uqcrfs1, Vdac2, Vstm2l, Vti1b, Wasf1, Wnk1, Ypel2, Zmat3, Zswim6
